MT-ND2
Homo sapiens, CM4AI KOLF21J CRISPRi Gene Perturbation Atlas, Harmonizome

Up-regulated genes (230):
APBB3 CXCR4 FOXI3 MYO16 DBX2 SPAG8 OR52P1 FRK BCAN ERP29 WFDC8 NR1H4 QTRT1 PCDHA3 H2BC3 BHLHE40 ASTL SPINK6 SLC25A45 LTK CSDC2 TAL2 PLAAT4 RSKR VCX3A
MYL9 UPK3BL2 RAG1 CDHR4 CXCR5 IL17A OR52N4 TPPP3 RPEL1 TMEM184C OR52A1 ASGR2 CARD9 TAF9B PRR4 COL8A2 TRPV5 GCKR PIK3C2G IFIT2 NOX1 POLG KL ARL14EPL PDE7B
C6orf15 CDRT15 FIMP1 CATSPERZ MIXL1 CH25H TMOD4 C17orf67 TAAR6 AMER3 SNX15 CASS4 SPPL3 MS4A6A CCDC42 CYP26C1 SRP9 GJB3 IL16 TMEM132C CALB2 TPPP FAM90A1 CPHXL2 MAGED1
KLK11 RSAD1 SLC10A6 HNRNPUL1 GNG8 OR2A5 DRC1 TSGA13 OR52E5 COL19A1 HTR1F GIMAP4 IAH1 KLHL33 RHEX CFAP97D2 MRPS6 KRT15 PCDHGB7 FAM240C CHRM5 APOA1 SIGLEC15 PHF24 C13orf46
OR7A17 TLE6 PHF10 ADRA1D EPHA8 GALNS RSPO1 AKR1B15 LY6L CMTM5 SPEGNB MND1 MSX2 ANO3 MB IGF2 CYP2W1 ADGRG3 CD6 CCR6 CYP3A7 DDX4 ADAD2 WIPI1 LHFPL7
KLHL41 RUNX1 CBLIF RAMAC IGFBP7 TARM1 NPIPB8 ESPNL ACOT1 HTR3B GLRA1 EDN1 MAP3K1 ST3GAL5 DHODH GK3 MORC2 TEDC1 AANAT TMEM88 HTD2 SPINK13 FGF16 LTF VN1R1
FKRP ODAD1 SHOX2 ATXN7 OSGIN1 TOR1AIP2 KMO CCN5 TNFRSF18 SIGLEC11 SPMIP11 CD68 HBA1 P2RX6 ASB9 IFNK KLK5 H1-1 AMPD1 LGR5 FOXN4 CALHM2 TMEM151B ZFP92 SLC46A2
MUC20 CHIC2 TESPA1 ALOX15B H2BW2 PSORS1C2 MAP1S TDRD10 LY96 HYAL4 KCNMB1 DUSP29 EN2 CABP7 LOC124900192 ROPN1L PRDM16 DZIP1 MESP2 FAM209A RTL9 NWD2 INHA HBB USP44
POLD4 IFITM10 RIF1 RGPD1 EBI3 MICOS10 AQP6 SF3A1 OR2A7 SRPK3 PLGLB1 DUSP6 MTA2 TBC1D3I NSD1 ANKK1 ZMYND10 MUC17 MSX1 WDR87 TBC1D28 FKBP2 POMC CXCL1 ACP4
NCCRP1 SLC30A3 SLCO2B1 TMEM185B INSYN1
